# BRD-K90697693

Organism: Homo sapiens
Source: Harmonizome dataset LINCS L1000 CMAP Chemical Perturbation Consensus Signatures
Set type: small molecule perturbation
Association: gene-small molecule associations by differential expression of gene following small molecule perturbation
Measurement: gene expression by L1000 assay

Increased expression (373):
P4HTM, CASP7, NRIP1, GH1, SYT17, GPER1, EGF, GHRHR, PRL, CHRNA3, GH2, EIPR1, GDF9, TFDP3, CSH1, RAB6B, CCNP, H2BC15, CAMK2B, KIAA0753, MC3R, PCDHB1, SLC46A3, BICDL1, BACE2,
TLN2, PRLH, TH, RIMS2, PIN1P1, BEX3, SMG6, MYO15A, PCDHGA9, IKBKE, CDK3, AVP, PRPH, SMAD9, ACYP1, POM121L2, NUSAP1, ASCL1, ATP11A, SULT1C2, CISD1, CYP17A1, CBX1, LHX3, ANGPT4,
SCNN1G, ARHGEF3, RRAGD, TPSG1, RECQL5, MLPH, TTC22, CYCS, MOCS1, SLIT1, DIPK1A, KCNC3, NRCAM, ALCAM, SUPV3L1, ZNF528, AMDHD2, PFKP, TMX2, CTBP2, ACADM, CDH16, VEGFD, FMO1, PARM1,
LYZL6, RORC, LINC01260, CSHL1, ANKMY1, PRUNE2, GADD45G, FSHB, MYOF, GPD1L, CACNA1H, CLDN8, PLEKHJ1, CYP19A1, TMEM80, ZNF771, CRTC1, SLC22A2, RIMS3, CST8, GUCY2D, TBX19, RGS13, KRT33A, NCOA4,
SCN3A, OR10C1, CLDN7, TTC21B, WNT11, PRDM16, ZNF174, TFEC, PCDHA5, LNPEP, PRKAR1A, SLC22A6, BTG2-DT, ERN1, PPL, P2RX6, DIAPH2, ADRB1, MTNR1A, HHLA1, SHOX, SLC6A12, RABGGTB, RPSA, TMPRSS6,
RHBG, ABL2, YEATS2, SLC5A5, DVL2, STARD8, GRIN2D, MAP3K19, MCOLN3, ARHGEF15, BFSP2, ZWINT, ACSL4, TACR1, ATXN7, PCDHA3, SCGN, CYP11A1, B2M, EDA2R, CDH5, INHA, SLC22A14, PHOX2B, MCTP1,
PLA2G6, SUN1, ADPRH, DDX1, PDE8B, GRIN1, ANK2, MTG1, DGKQ, PNMT, CBL, SYNJ2BP, NAA35, PGLYRP4, STRA6, PCNX2, DBH, PMP22, CCN3, PKIG, INSL6, PAK3, GBX1, PTN, KLRK1,
TRPC2, APBB1IP, SLC18A1, AMHR2, TRAPPC12, MTHFR, SCN5A, HAND2, SYBU, TSHB, FOXN3-AS2, FBXW10B, THSD7A, ME3, TFAP2C, TSHR, FBXL12, LY96, EWSR1, SUGP2, DOK3, CSDC2, ARHGEF28, ID4, TG,
NPAS3, PAX9, TBXT, FKBP15, IGSF1, TECTA, HTR3A, RAB7A, GNG13, ASB1, TLX2, CMA1, S1PR1, RSAD1, GPR75, TACC2, MAP7D3, AP5Z1, CLEC16A, ZP2, LGALS3BP, FOXB1, DIPK2B, TEX28, PAX3,
PRDM11, PTGER4, TFF3, OGFOD2, MED13, POMC, TNFSF13, ZNRF4, ATF6B, KIF20A, STAG1, FGF9, AVPR1B, SLC5A7, TREML2, PITPNC1, MAP3K12, CHGA, CD300C, ATP5MC1, AFTPH, TIMM22, BATF3, S100A7, ABHD14A,
DRD2, S100A8, FLOT1, PRPSAP1, SLC17A5, RPS28, RAB3D, EDEM1, BCL10, ELP4, AACS, TNIP3, TIE1, MYCBP2, MTX2, MC1R, B3GAT1, TEF, ABO, FGF4, APEH, RPH3AL, POLG2, SNAPC1, FABP4,
PRKACB, NEK4, CRYBA2, R3HDM1, RIMBP2, TSPAN32, BTK, STC1, SEC23B, BCL2L10, TBC1D22A, DENND1C, RGS11, SCN3B, NEDD4L, NME3, CLDN15, CCN5, BTG3, S100A9, LLPH, TLX3, B3GNT4, CCNB2, CUBN,
EMX1, DHRS7, ST20, AQP6, PCDH12, NUP210, SP2, LRRN2, LAIR2, FAM184A, CD38, YRDC, ADAMTS9, GALNT14, HBB, ACO2, YWHAQ, FOXD2, CD1E, SLC1A3, PYY2, CD1B, IL21R, P2RX7, GUCY1B2,
NDC1, CDK5RAP3, EPCAM, TEX10, CLDN17, MT1X, GABRB2, GEM, CACNA1F, ALX4, GTSE1, HTATIP2, ASXL2, RUFY3, CLCNKB, TVP23B, PCDHB11, SLC41A3, ATP5PO, MID1, CCDC70, NCR2, ARL8B, TOM1L2, ETV5,
SH2D1A, VLDLR, MYBPC3, SPTBN4, GNAO1, THAP3, EPHB6, TMEM94, TSC22D1, LBX1, SLCO2A1, CYB5A, RLBP1, APOLD1, FARS2, NPY6RP, PGM5, MYH13, ARHGEF38, CNTFR, SLC38A6, ZW10, SATB2

Decreased expression (288):
WASHC4, IARS2, VDAC1, GSTZ1, TIMP1, DSE, SSBP2, CDC42, MYOZ3, CCDC181, PLCXD1, ACTB, HOOK1, RHOG, ACSL6, SLC35E1, CDA, GGPS1, EIF5, SYCP2, INPP4B, SCN1A, UGDH, APOF, PPP3R1,
GYPA, CLDN1, OAS2, ACTR3B, TCFL5, AKR1D1, AP2S1, RBM34, HNRNPA0, CASP10, TMEM47, APBB2, IFITM1, RHD, GPR87, CDC42SE1, GAB1, STAU1, SSH1, CCND2, USP10, DYNC2H1, CRISP1, TTPAL, HMGB1,
ARHGEF12, CUL1, SRSF6, EIF3F, MOG, PRKCB, DCUN1D4, SYCP1, EMD, APLP2, PPP1R3A, ESRP2, RAP1GDS1, SRGAP3, WDR26, B4GALT6, MTTP, FETUB, ACTR5, SLC6A15, VTI1B, EGLN2, CTNNBIP1, ANKS1B, BRD7P3,
DDX52, PSMB5, COLQ, CTSZ, RRAD, PSORS1C2, TBX4, CPS1, RHCE, CDK19, HAMP, PPP4C, PHF24, SPOCK3, CACNA1I, SLC35E3, POLE, CUX2, CLMN, ANO2, NLGN4Y, SH3BGRL3, NRG1, GYS2, SERPINA7,
CARM1, LSM14B, LPAR6, CDC42EP2, ST3GAL6, CAPZB, GNAS, PPP3CA, STK10, SIPA1L1, SLC30A1, SLC22A1, EDIL3, NKX2-2, MARCO, HNRNPUL2, LRIF1, MOBP, AGGF1, SOWAHC, ADAM7, RHOC, ANXA9, SUMO1, SSTR2,
CKAP4, EPHA3, CCR6, CEACAM21, TRIAP1, ART4, ORM1, DDX25, S100A11, MTR, CPED1, CDC37L1, ZNF613, HOXA2, CRYBG1, HERC3, TYRO3, ZNF286A, NFATC3, NUTF2, RNF125, GPSM2, MARK3, FCGRT, RASSF2,
MATN3, ABCC5, PEX26, CD40, TMEFF1, CXCR4, ATF7IP2, CDC37, HOXC11, CUL4A, PRMT2IP, EPHX3, SMARCA1, TBC1D9, ABCB11, CD5L, CYP39A1, ARID3B, C9orf78, WWC2, SERTAD3, PFN1, PKD2, ATP1A2, CCR1,
ARHGAP35, DLST, TUBA4A, PHACTR4, IGF2BP3, GLS2, PAQR5, ZC3H13, AMELX, SKIL, LSAMP, EDNRA, BAIAP2L2, AP1S1, RIC3, UBA6, WDFY3, ANXA10, ADD3, SERPINB13, TAS2R16, TNFRSF1A, PBX2P1, EIF2S3, RTF2,
CYP2A6, CLEC4M, RBM25, TLCD3A, NDRG2, TPD52L2, COL7A1, EPHB2, BCAS1, PQBP1, PDE3B, FXYD7, KDSR, PTP4A1, INPP4A, RBKS, CRISP2, TAL1, IL32, DHRS1, ERCC1, LPAR2, RRP8, ACAA2, GRB14,
FGFR3, SIRT3, DMD, ITSN1, MMP28, JADE2, TMEM144, SF3B4, CYP2B6, NAP1L4, TMCC2, LAPTM5, OTUB1, ZDHHC7, HNRNPL, ANK1, SERPINA4, ZFP69B, EXOC2, MARCHF2, EI24, MASP2, NOS2, EDDM3B, CAPRIN1,
LARGE1, ADH6, CYP2C18, SEC14L5, KBTBD4, RNF138, TIGAR, RNF141, USP21, SESN1, THEMIS2, PSMD7, CALD1, STAP2, RWDD1, HAO1, CPOX, PLAGL2, STAB1, GATM, ATP7B, FBXW7, MRGBP, BST2, NFIB,
GYPE, NUDT4, RER1, DCUN1D2, IL6ST, ASH1L, WFDC8, NAT2, CALCB, PEX5L, SLC25A21, TGFB1, CDK5RAP1
